Set: CPNE3
Organism: Homo sapiens
Source: Enrichr library LINCS L1000 CRISPR KO Consensus Sigs
Set type: genes differentially expressed after knockdown, knockout, mutation or overexpression of the named gene
Resource: https://maayanlab.cloud/sigcom-lincs/#/Download

Up-regulated or higher (246):
A2M, AASDHPPT, ABHD10, ABHD6, ACAT2, ACE2, ACP6, ACSL4, ACSL5, ACTA2, ACTB, ACTL6A, ADH5, ADO, AK4, AKR1C1, AKR1C3, ANXA1, APLP2, AQP4, ARHGEF3, ASPH, ASRGL1, BAMBI, BHLHE41,
C4BPA, C6, CADM1, CADPS2, CASP10, CASP2, CASP8, CBR4, CBX1, CCL18, CCP110, CCR1, CD209, CDC42EP3, CDCA4, CEP170, CERK, CES1, CFH, CFI, CHN2, CHST1, CLEC11A, CLEC7A, CNR1,
COL3A1, COL4A5, COLEC11, COMMD8, COMT, COPS7A, COX15, CPA3, CPVL, CTSC, CXADR, DAB2, DAP, DAPK1, DCUN1D4, DENND2D, DHCR24, DKK1, DKK3, DMXL2, DNAAF5, DPY19L1, DPYD, DRAM1, DTL,
ENC1, ENG, ENPP2, ERAP2, ERLIN1, EVI2A, F13A1, F2R, FAIM, FCGR2B, FEZ1, FGFR3, FSD1, GALNT6, GALNT7, GATM, GCA, GDE1, GLT8D1, GNAQ, GNS, GOLGA8H, GPM6A, GPR37, GRB7,
GSDME, HADH, HAUS4, HLTF, HNMT, HOMER3, HOXB7, HPF1, HS3ST2, HSD17B6, HYOU1, IDH2, IFI27, IFIT1, IFT27, IGSF6, IL10RB, IL1R1, JPT1, KCNJ2, KCNN4, KIF14, KRT17, KRT23, LAMP3,
LAPTM4B, LGALS1, LHFPL6, LIPA, LMO2, LMO4, LRIF1, LY96, LYVE1, MCOLN1, MCTP1, MDFIC, METAP1, MEX3D, MMD, MMP1, MPZL2, MS4A4A, MSH2, MTMR4, MUC16, MYH11, MYOF, MYRF, NDNF,
NDP, NR2F1, NRGN, NTRK2, NUDCD3, PAPSS1, PAPSS2, PAQR4, PCNA, PCSK6, PDGFC, PDGFRA, PDLIM1, PEG3, PLIN3, PLPP2, PLTP, PON2, PPARG, PRIM1, PRKAR1A, PRKAR2B, PRKCB, PRPS2, PRR5L,
PRSS21, PSMD10, QPRT, RARRES1, RASSF2, RBP1, RECQL, RESF1, RGL1, RHOBTB1, RMI1, RNASE1, RPA3, RTN3, SDC1, SEMA3C, SERPINA1, SERPINE2, SFTPA2, SFTPC, SH3BGRL, SH3GL3, SIRPA, SKAP2, SKP2,
SLC1A3, SLC34A2, SLC35A5, SLC39A8, SLC47A1, SLC4A4, SLC5A6, SLCO3A1, SMARCA2, SMYD2, SNX11, SOSTDC1, SOX9, SPA17, SPARC, SRGN, STAR, STT3A, SUB1, SUPV3L1, TACC1, TARBP1, TCEAL1, TFPI, THBS1,
THYN1, TM4SF1, TMEM165, TNFSF10, TP53I3, TPGS2, TRIB2, TRIM14, TSPAN7, TST, TTLL1, TUBA1A, TUBB6, VLDLR, VWF, WNT5A, YWHAB, YWHAH, ZDHHC6, ZNF589, ZNF652

Down-regulated or lower (246):
ACTA1 ADGRG6 ADGRL2 ADIRF AEN AGO2 AHSP AKAP8L AKAP9 ALAS2 ALDH2 ANGPT1 ANGPT2 ANGPTL4 ANKRD11 AOPEP APOLD1 ARG1 ARMCX1 ASS1 ATF3 ATF7IP AZGP1 BCL3 BLNK
BMP2 BPI BRD4 BTG1 BTG2 C2CD2 CA12 CA2 CALB1 CALCA CAP2 CCL20 CCN2 CCN3 CCNL1 CD55 CD9 CDH1 CDH19 CDKN1A CEACAM6 CEACAM8 CHD7 CKS2 CNPY3
COL16A1 COL2A1 CPE CPNE3 CREM CRISP3 CRISPLD2 CRYAB CSGALNACT1 CSRP2 CTH CXCL1 CXCL2 CXCL3 CXCL8 DDIT3 DEFA4 DNAJB1 DNAJB2 DSE DSP DUSP5 ECM1 EDNRB EGFL6
EGR1 EGR3 EIF2AK3 ELANE ELOC EPS8L2 EYA1 FASTKD5 FGF13 FIS1 FOSL2 FOXD1 GAB2 GADD45A GAL GAREM1 GCH1 GEM GP1BB GPX3 GRB14 GULP1 HAS2 HBEGF HES1
HLX HMOX1 HSPA1A HSPA4L HSPB1 HSPB8 ID1 ID3 IER3 IFRD2 IL11 IL6 INHBA INSR IRS2 ISG20 ISL1 ITM2C JMJD6 KCNN2 KDM6A KLF2 KLF9 KLHL21 KLHL24
KRR1 KRT14 LCN2 LEF1 LRRN3 LTB LTF MAGEA1 MAGEA12 MAGEA3 MAGEA4 MAGEA6 MAGED1 MAMLD1 MAPKAPK2 MATN2 MIA MICAL1 MMP3 MMP8 MMP9 MS4A3 MSMB MT1E MT1F
MT1G MT1H MT1HL1 MT1M MT1X MT2A MTF2 MUC5AC MXRA7 NAMPT NDRG1 NEBL NEFM NGFR NOTCH3 NPC1 NR2F6 NR4A1 NR4A2 NSMF OFD1 P4HA2 PCP4 PER1 PGGHG
PHLDA1 PLP1 PNN POSTN PPT2 PRDX2 PRTN3 PSCA PTGER3 PTP4A3 QPCT RAB11FIP1 RETREG1 RFC5 RHCG RNF139 RORA S100A12 S100P SALL1 SCNN1A SERPINA3 SERPINB2 SERPINB3 SERPINB4
SERPINB9 SIK1 SLC19A2 SLC38A1 SLC4A1 SLC7A5 SLCO4A1 SLIT2 SOCS2 SPOCK2 STC1 STK10 SYNM TAC1 TACC2 TBX3 TCN1 TENM1 TERF1 TFF1 THBD THBS4 TIMP3 TNFRSF21 TP53BP2
TPD52 TPD52L1 TSPAN13 TSPYL5 TUBB2A TUBB2B UCP2 UGCG USP36 USP47 VEGFA WASHC5 WDR45 ZBTB10 ZC2HC1A ZFAND1 ZHX2 ZNF281 ZNF331 ZNF394 ZNF395
